Gene list: GAS6
Species: Homo sapiens
Database: Harmonizome dataset LINCS L1000 CMAP CRISPR Knockout Consensus Signatures
Description: growth arrest-specific 6. This gene encodes a gamma-carboxyglutamic acid (Gla)-containing protein thought to be involved in the stimulation of cell proliferation. This gene is frequently overexpressed in many cancers and has been implicated as an adverse prognostic marker. Elevated protein levels are additionally associated with a variety of disease states, including venous thromboembolic disease, systemic lupus erythematosus, chronic renal failure, and preeclampsia. [provided by RefSeq, Aug 2014] (NCBI Entrez Gene Database, 2621)
Link: https://ncbi.nlm.nih.gov/gene/2621
Set type: gene perturbation
Association: gene-gene associations by differential expression of gene A following perturbation of gene B
Measurement: gene expression by L1000 assay

Increased expression (249):
CASP10, RTN2, BST2, IFIT1, IFI44, TNNT1, CXCL14, IFIT3, CRYAB, KLK11, PDZK1IP1, IFITM1, S100A9, TTN, LCN2, LSM5, CKM, IFI27, PDGFC, IFI44L, CDC42EP3, TNNC2, TNNC1, BIN1, S100A8,
CXCL11, OXTR, CLEC2B, DYNLL1, ASS1, MN1, GPX3, TNFSF10, LYPD1, LY6E, AQP3, TGFB1, LGALS3BP, S100A12, TNNI1, SPRY1, H2AC6, MDFIC, LY96, PROM1, AZGP1, PLIN2, KLHL41, CITED2, MYL11,
TUBB2B, TIMP3, HBD, OASL, RRAGD, ADGRG2, AMOTL2, ACTA1, MYL1, CYP1B1, INAVA, G0S2, AKAP8L, MX2, HSPB8, PDZD2, STUB1, SLPI, RSAD2, RYR1, TUBA4A, PELI1, PRDX2, PODXL, MNAT1,
IL32, LPIN1, OAS1, ITGA4, HSPA6, MGLL, STAT1, RIDA, TRIP6, NIBAN1, LGALS13, SMPX, ENO3, KLK10, ECM1, CXCL12, AKR1C1, SERPING1, LPAR6, RHOBTB3, MX1, CMAHP, CLIC5, ZMIZ1, DEFB1,
RGL1, CDKN1B, RPL36, GBP1, OAS3, OAS2, BAZ2B, SUPV3L1, FUT8, MSRB2, MYL2, TSPAN12, ACTC1, HMGN3, DIPK1A, NID1, WT1, HCRTR1, HMOX1, KANK1, XAF1, AOX1, PLD3, FOLR1, WDR26,
AKR1C2, TPM3, MYOT, CSRP3, AKR1C3, TNNI2, SYNE3, CRISPLD2, HERC5, HOMER3, CYP1A1, CHST15, LGALS1, ARMCX3, C7, IFI35, SLC47A1, CRABP2, QPRT, CHRDL1, HSPA1A, IFIT2, TSPAN7, UQCRQ, DDX60,
ARHGEF3, KLF11, ABHD4, PRKD2, GRK5, EIF5, GGH, ADCY7, RIGI, IFRD1, SERPINB8, PRG2, TAGLN, ACSL1, FLNA, RECK, INSL6, CCN2, ARMCX2, VAMP5, FNDC3A, BBOX1, CFI, ATP2A1, CFB,
RPS27L, STK26, PCSK1N, GYS1, IFIT5, OLFML3, CD55, ACTN2, SPART, TIMM9, ENAH, WARS1, EPHX1, RIT1, INPP4A, DPYD, GALNT6, MBNL2, UQCR11, PTP4A3, TXNDC9, MYOM2, SSR4, CDC34, CHD9,
RARRES2, MYH2, LCP1, MB, AHSP, RGS2, UGCG, TOR4A, TFPI, PYGM, APOL6, MYOZ1, GNAS, FZD6, FCGR2A, VCAN, SOD3, FXYD1, DLK1, ARID4B, MZB1, PPP1R3C, GOLT1B, CCL5, ST3GAL6,
TGM1, SNTB1, PSTPIP2, LPCAT1, THOC7, CCL20, FSCN1, CA11, WBP2, EMC2, SLAMF7, SELENOW, TBC1D17, FABP4, SVIL, CCNA2, FMO2, SUCLA2, LMO2, PNMA2, H2BC5, ADGRL2, KCTD12, EMC6

Decreased expression (250):
CDH1, AGR2, PCNA, CAMK2N1, SLC4A4, TFF3, TFF1, MAP7, DSP, FCGBP, ADIRF, CCNB1, CRIP1, SLC26A3, STEAP1, GJA1, JAG1, DHRS2, SEMA6A, MID1, EZR, PWP1, SOX9, FGFR3, FOXG1,
ENOPH1, FXYD3, SNCAIP, E2F2, TRAPPC3, TOX3, MMP12, LTB, CD9, NTRK2, SERINC5, SPARCL1, PER2, NTS, TMSB15A, BZW2, ST14, NUSAP1, FUCA1, SPINT2, TAF1D, NNMT, KRT19, TMEM230, CXADR,
NSFL1C, ADAMDEC1, GPM6B, MICAL2, TBX3, TCIM, GLA, TUBB2A, SH3BGRL, MLF1, GALNT12, MSX1, CEACAM7, CXCL13, GRIA2, SLC12A2, COL4A5, KRT20, EMP1, DSTN, CDS1, APLP2, HLA-DMB, NEBL, PUF60,
SRSF6, NPIPB3, DCT, NLRP2, MLPH, PSD3, RARRES1, NUDT9, SNRPB, MTCL1, HGSNAT, SLC25A46, SPIB, HMGCS2, LTBP1, STK39, SERPINB5, CPA3, TCF7, F5, MMP9, CLU, ALDH5A1, PLOD2, MS4A12,
RAB25, BIRC3, NUDT11, SI, ESRP1, HDAC1, KRT81, LRRFIP1, ANG, CTNND1, ZG16, ENO2, IMPDH2, H2AX, GRB7, HEY1, BMERB1, MAOA, CXCR5, NRN1, F2RL1, IDH3B, NCALD, GINS1, IRS2,
RASSF2, NEDD9, RTN1, VPS16, CFAP69, C2CD5, TASP1, HGD, PMEL, BASP1, ICA1, SELE, PDGFRL, ZNF331, HSD17B4, VCAM1, GUCA2A, SERPINA3, PSMF1, BBS4, PLS1, HS3ST1, SAT1, SH3BP4, TM4SF4,
CTSK, NOP56, NFE2L2, SIGLEC15, RAI14, SNX5, PLEK2, EIF5A, PIGB, CXCL5, UCHL1, APEX1, OCA2, HPGD, ANGPT2, SORD, ANO1, COL6A3, CYB5A, ANKMY2, H2AZ1, KRT8, PLA2G7, HDHD5, TACC1,
BANK1, MMP1, APOLD1, FOXF1, PPP3CA, SPINK1, ATP8B1, TSPAN6, S100A14, UFD1, LITAF, COPS7A, PHB2, MUC2, FGFR2, SPATA2L, TM4SF20, DRC9, EREG, CD59, ITPA, GALNT3, PDE8B, CTNNAL1, MAOB,
BCAS1, DCTPP1, ARHGAP32, CDC42, ITPR1, TMC5, ENPP2, PRSS3, SLC45A2, RELB, PAX5, LRRC1, IL1R1, CD44, RBBP7, PPP1CB, CLDN8, OLFM4, KIAA0040, TSPAN1, FN1, ATRN, HMGN5, CTNNB1, CCNB1IP1,
INSM1, CLDN7, SLC26A2, RBFA, PTP4A2, PIK3CB, MAST4, APMAP, BEX1, SIM2, NXT1, DIRAS3, MAP9, NANS, AHI1, TPK1, SHTN1, RFNG, ELAPOR1, FAM107A, ZW10, AHCY, IFT27, CIAO3, EPCAM
